NKAPD1
Homo sapiens, CM4AI KOLF21J CRISPRi Gene Perturbation Atlas, Harmonizome

Up-regulated genes (262):
A3GALT2, AARSD1, ABRAXAS2, ACKR2, ACTRT3, ADRB2, AFF1, ALOXE3, ANGPTL3, ANKK1, ANKS6, APOL3, APOL6, AQP8, ARHGAP5, ARHGEF11, ASCL3, ASTL, AVPR2, AZGP1, BMP3, C17orf113, C1QL2, C6orf163, CARD18,
CBLIF, CBX8, CBY2, CCDC116, CD248, CD79A, CD80, CD86, CDC23, CDKN2C, CENPA, CFAP221, CFHR4, CFTR, CH25H, CHRNA1, CHRNB3, CIMIP2B, CLDN14, CLEC12A, CLEC18B, CMPK2, CNIH1, COL17A1, COL6A5,
CORO6, CPA2, CPHXL, CRB1, CREB3L3, CXCL16, CXCL9, CYGB, CYP4F12, CYSLTR1, DACH2, DCAF10, DDX60L, DHDDS, DHH, DMRTC1, DNAH12, DNASE1L2, DNMT3L, DPT, DRD1, DYNLL1, EDN1, EDN3, EFCAB9,
EIF2B3, ELMO2, ETDA, EZH2, F2RL3, F9, FAM162A, FGF17, FGF7, FMR1NB, FOXE3, FRK, FZD9, GABRA6, GALT, GARS1, GCM2, GFRA3, GH1, GJB1, GJD2, GLRA3, GNAI1, GNRHR, GOLGA7B,
GPHN, GPR4, GPR50, GPR6, GRAPL, GUCA1B, H4C12, HES5, HFM1, HIGD2B, HLA-DPA1, HLF, HMOX1, HMX3, HOPX, HRH1, HSCB, HTR3D, IDI2, IFITM5, IKBIP, ITGB2, KCNA2, KCNA5, KCNMB1,
KCNRG, KLF1, KLK12, KTI12, LBX2, LDAH, LGALS3BP, LILRA4, LMBR1L, LTB, LTB4R2, LURAP1, MAG, MAJIN, MANF, MAP7D2, MATN4, MCC, MED13, MEF2A, MGAT4D, MGLL, MIEN1, MIP, MLLT3,
MRPL9, MS4A1, MTTP, MUC16, MYG1, MYLK2, MYMK, MYO18B, MYO7B, NCF1, NHLRC4, NRXN3, NUGGC, NUP62CL, NXPE2, OIT3, OR2AG1, OR51I2, OR52N4, OR52P1, OR8A1, P4HB, PADI1, PAX2, PCDHB10,
PCOLCE, PDYN, PHF5A, PIAS3, PIK3R1, PITPNB, PLPPR1, PLXNA2, PM20D2, PNLIPRP1, PNLIPRP3, POLR2I, PON1, PTGS2, PTH, PTS, RAD51D, RASAL3, RASGRP3, RDH16, RIGI, RIMOC1, RLBP1, RPL7A, RPS6KA1,
RPS6KA3, RUFY1, SCG2, SCNN1B, SFT2D2, SH2D6, SKOR1, SKOR2, SLC17A3, SLC23A3, SLC2A5, SLC38A3, SMIM45, SNX31, SOX18, SPATA17, SPATA31H1, SPATA46, SPTBN5, SPZ1, STPG3, SVOP, SYT4, TAS2R13, TBX3,
TDRD9, TENT5A, TEX12, TG, THEMIS, TMCC2, TMED5, TMEM176A, TMEM271, TMEM47, TMEM88, TMEM92, TMIGD1, TMOD4, TMPPE, TRIM72, TRIM75, TRPC7, TRPM1, TRPM8, TTC22, TUBA1A, UCP3, ULBP3, USP26,
UTP23, VAV1, VPS8, VSX1, WDHD1, WDR87, WFDC9, WIPI1, YY1AP1, ZNF285, ZNF541, ZNF554
